# Rucaparib (phosphate)_SW 900

Organism: Homo sapiens
Source: Harmonizome dataset Tahoe Therapeutics Tahoe 100M Perturbation Atlas
Set type: drug perturbation
Association: gene-drug perturbation associations by differential expression of gene following drug perturbation
Measurement: gene expression by RNA-seq

Rucaparib (phosphate) perturbation in SW 900 cell line (Tahoe Therapeutics)

Increased expression (100):
FTH1, NAMPT, FNDC3B, CXCL8, VEGFA, ITGA2, FN1, CD109, RBPJ, HIF1A, ZNF292, GBE1, MAP4K4, PABPC1, NDRG1, NRP1, FAM13A, MYH9, ABCA1, TMEM156, SPTBN1, PTK2, P4HB, NPM1, ERO1A,
PELO, EPS8, PTPN12, SMAD3, HIPK2, UBA6, PRRC2C, MT2A, BIRC6, DCBLD2, UBR5, AKAP12, TRIO, UGCG, ELL2, PPFIBP1, ITGA1, APLP2, GOLGA4, TBC1D8, RUNX2, HELZ, AHR, TPR, PTBP3,
MCTP2, SLC2A1, RICTOR, BNIP3, CENPF, NUP58, PRELID2, PHLDA1, OGA, GPRC5A, CSF2, ETNK1, OSMR, CDC73, FAT1, HNRNPA2B1, CAB39, TPM3, DOCK5, ADAR, DHX15, SPAG9, RTN4, ATP2B4, CD44,
SREK1, NPAS2, RUNX1, PRPF8, HUWE1, SEC23A, AFDN, ADAM17, TFPI, RAB8B, FOSL1, PTPN14, SPRED1, EEF2, FLNA, WAC, ARHGEF12, PCBP2, HDGF, ANKRD11, RNF145, SMOX, TOP2A, SLTM, FBXL5

Decreased expression (100):
CYP1B1 HSPA5 TMSB10 FTL PTMA NRG1 ZSWIM6 TPT1 HSP90B1 GAPDH SQSTM1 LMNA S100A10 S100A6 INTS6 HLA-B RPLP1 AEBP2 LOC102724023 RPS24 UGDH SCD IFI27 IER3 PALLD
SOX4 VCL RPL31 SEMA4A CD55 VIM SLC5A3 ABL2 EIF1 SERPINE2 LRRC23 DSTN RPS20 ARF1 P4HA2 SFRP1 BICD1 FOS GNAS TENM4 ARIH1 MMP13 CRIM1 NPR2 CRK
VDAC1 DNAH5 ATF3 NCOA7 ASPH HSPH1 RPL34 CTSD CD63 ATP1B1 CCDC138 PLEKHA5 ZC3HAV1 TMSB4X BTG1 EGR1 TSHZ2 JUN IFI6 ACTG1 PARP14 DNAJA1 IGFBP5 ABLIM1 RPL32
PNRC1 FOSB RPL38 ANKLE2 UBB EZR ACSL4 RPS21 TFPI2 CUX1 POU2F2 SLC38A1 CCSER1 LIMCH1 FBN1 RTN3 SEMA5A CANX EFCAB13 ATP6V1G1 RPS5 NR4A2 AHRR CDK13 MARCKS
